# TM9SF3

Organism: Homo sapiens
Source: Harmonizome dataset CM4AI KOLF21J CRISPRi Gene Perturbation Atlas
Set type: gene perturbation
Association: gene-gene perturbation associations by differential expression of gene A following perturbation of gene B
Measurement: gene expression by RNA-seq

transmembrane 9 superfamily member 3.  (NCBI Entrez Gene Database, 56889)

Increased expression (214):
IRF2, PRELP, MGAM2, DCAF4L1, ATG9B, SOX18, SH2D6, SKOR2, CDKN2B, GJB5, CX3CL1, NPPC, MAGEB2, OR2A25, TMPRSS11A, WIPI1, SLC5A8, SCGN, AP5S1, SCG2, SLC26A1, AIFM3, PAX4, UBE2NL, RSPH1,
ATG4A, ETV7, CHRNB4, OIT3, NMUR2, RTP4, TDO2, SULT6B1, CRYGN, CC2D2B, FAM221B, GADL1, OR2AJ1, KIAA2012, ELOVL3, MEIKIN, ADAT3, HBB, NWD1, SPMIP10, DERPC, H3-5, OTOF, GPR31, RSBN1L,
DUSP8, SPRR2F, TBC1D3L, WNT16, DENND11, LOC112694756, SMIM47, KIF1C-AS1, TMT1B, LOC124906010, H3-7, DIPK1C, TBXT, GK3, PMIS2, SPATA25, SPATA22, PRR4, PRR18, ESR1, SLC9A3, NHLRC1, SCRT1, CLIP4, MAG,
CYP2F1, CDKN2C, OVOL1, ARL14EPL, LEKR1, NDP, TUBA4B, ZNF683, GPR84, C7orf57, TSPO2, TACR2, CLEC3A, FNDC8, TRADD, SLC6A12, CDH10, IRGM, HCLS1, TEKT5, PPP1R14C, THBD, WFDC8, TRHR, CALCRL,
MR1, PLEKHN1, CLDN34, ESYT2, PF4, CYP2A6, KLF1, EGR2, STAB1, CFAP47, TRIM7, NMBR, ABLIM3, KCNA1, PCDH20, ADAM12, CCDC78, SYT5, SSX2IP, DCT, ANKRD53, NT5DC4, DAPL1, SOSTDC1, DND1,
CISH, MOS, QRFP, UPK1B, LRRC32, KRTAP12-1, GALNT5, WFDC11, CD34, C9orf57, LRRC74A, ANGPTL7, NAT16, SP100, EPX, KCNH4, TGM3, FGF16, OR2AE1, MAPK11, IER5L, MMP1, ERMN, FEZF2, PLGLB2,
OR3A3, OR56B1, CMTM5, RAMP1, BTBD16, WFDC13, CYP4B1, MYL11, BCAT1, ZNF280C, HMGB2, PHETA2, PHF21A, ALKBH7, RAB15, KCTD4, FOXO1, CHMP5, DPY19L4, MED31, CNN3, MID1IP1, ARHGEF3, LECT2, TRIP11,
PAK1IP1, CD99, LRRC26, DKKL1, TTLL6, SYTL2, SH2D3A, EPHA4, RDH14, DMXL1, RASGRP1, DAP, RELT, SPAG1, E2F2, TALDO1, CNTN1, ESS2, NMRAL1, CCDC39, ETFRF1, LTV1, GTF3C3, SPRTN, YLPM1,
DRC8, GHITM, DYNLL2, NEMP2, ATAD2B, SUGT1, MEX3A, OVOL2, RASGEF1A, DNAL1, PCLO, SMARCA4, PTPN12, MLLT3

Decreased expression (114):
- CEP126 (centrosomal protein 126)
- SULT1A3 (sulfotransferase family 1A member 3)
- ADAM33 (ADAM metallopeptidase domain 33)
- CD86 (CD86 molecule)
- LAMP5 (lysosome associated membrane protein 5)
- MADD (MAP kinase activating death domain)
- ADCK2 (aarF domain containing kinase 2)
- PARP3 (poly(ADP-ribose) polymerase family member 3)
- SBK2 (SH3 domain binding kinase family member 2)
- SCARA5 (scavenger receptor class A member 5)
- TMEM229A (transmembrane protein 229A)
- AQR (aquarius intron-binding spliceosomal factor)
- POU5F2 (POU domain class 5, transcription factor 2)
- IGFBP6 (insulin like growth factor binding protein 6)
- HFM1 (helicase for meiosis 1)
- LONRF2 (LON peptidase N-terminal domain and ring finger 2)
- CLCF1 (cardiotrophin like cytokine factor 1)
- PLA2G10 (phospholipase A2 group X)
- LHX6 (LIM homeobox 6)
- NUDT18 (nudix hydrolase 18)
- ZNF792 (zinc finger protein 792)
- TRPV2 (transient receptor potential cation channel subfamily V member 2)
- KCNK13 (potassium two pore domain channel subfamily K member 13)
- PTPRB (protein tyrosine phosphatase receptor type B)
- IGFBP5 (insulin like growth factor binding protein 5)
- LYSMD2 (LysM domain containing 2)
- RHCE (Rh blood group CcEe antigens)
- KIFC3 (kinesin family member C3)
- VPS16 (VPS16 core subunit of CORVET and HOPS complexes)
- FLRT3 (fibronectin leucine rich transmembrane protein 3)
- CFAP126 (cilia and flagella associated protein 126)
- PANK4 (pantothenate kinase 4 (inactive))
- GFY (golgi associated olfactory signaling regulator)
- C1orf202 (chromosome 1 open reading frame 202)
- SP140L (SP140 like nuclear body protein)
- ANKFY1 (ankyrin repeat and FYVE domain containing 1)
- DPP8 (dipeptidyl peptidase 8)
- APOBEC3D (apolipoprotein B mRNA editing enzyme catalytic subunit 3D)
- MUC16 (mucin 16, cell surface associated)
- CGREF1 (cell growth regulator with EF-hand domain 1)
- MAMLD1 (mastermind like domain containing 1)
- RBM44 (RNA binding motif protein 44)
- C2CD4D (C2 calcium dependent domain containing 4D)
- PINLYP (phospholipase A2 inhibitor and LY6/PLAUR domain containing)
- ABCA9 (ATP binding cassette subfamily A member 9)
- ZMYND15 (zinc finger MYND-type containing 15)
- GJC1 (gap junction protein gamma 1)
- CELSR3 (cadherin EGF LAG seven-pass G-type receptor 3)
- NINL (ninein like)
- BCL2L1 (BCL2 like 1)
- LINC02762 (long independently transcribed non-coding RNA 2762)
- TMEM130 (transmembrane protein 130)
- SREBF2 (sterol regulatory element binding transcription factor 2)
- NDNF (neuron derived neurotrophic factor)
- AAMP (angio associated migratory cell protein)
- SCUBE1 (signal peptide, CUB domain and EGF like domain containing 1)
- RGPD8 (RANBP2 like and GRIP domain containing 8)
- GOPC (golgi associated PDZ and coiled-coil motif containing)
- HARBI1 (harbinger transposase derived 1)
- RPL23 (ribosomal protein L23)
- CDC123 (cell division cycle 123)
- ADAM23 (ADAM metallopeptidase domain 23)
- CNNM4 (cyclin and CBS domain divalent metal cation transport mediator 4)
- AACS (acetoacetyl-CoA synthetase)
- SEC14L1 (SEC14 like lipid binding 1)
- POMT1 (protein O-mannosyltransferase 1)
- TSSK3 (testis specific serine kinase 3)
- BCAN (brevican)
- NEBL (nebulette)
- C16orf89 (chromosome 16 open reading frame 89)
- ASPNAT (aspartate N-acetyltransferase)
- RNF4 (ring finger protein 4)
- KIFBP (kinesin family binding protein)
- XPO7 (exportin 7)
- SEPTIN10 (septin 10)
- EI24 (EI24 autophagy associated transmembrane protein)
- CIAPIN1 (cytokine induced apoptosis inhibitor 1)
- PHLDB1 (pleckstrin homology like domain family B member 1)
- POPDC1 (popeye domain cAMP effector 1)
- PIGB (phosphatidylinositol glycan anchor biosynthesis class B)
- GPRC5C (G protein-coupled receptor class C group 5 member C)
- SPSB4 (splA/ryanodine receptor domain and SOCS box containing 4)
- DGCR6L (DiGeorge syndrome critical region gene 6 like)
- CDC25A (cell division cycle 25A)
- CTCFL (CCCTC-binding factor like)
- XG (Xg glycoprotein (Xg blood group))
- HID1 (HID1 domain containing)
- ACP3 (acid phosphatase 3)
- CDK15 (cyclin dependent kinase 15)
- PARVG (parvin gamma)
- TM9SF3 (transmembrane 9 superfamily member 3)
- TMEM132B (transmembrane protein 132B)
- ABLIM2 (actin binding LIM protein family member 2)
- PHETA1 (PH domain containing endocytic trafficking adaptor 1)
- GFOD1 (Gfo/Idh/MocA-like oxidoreductase domain containing 1)
- PDGFC (platelet derived growth factor C)
- FOXRED1 (FAD dependent oxidoreductase domain containing 1)
- POLG (DNA polymerase gamma, catalytic subunit)
- GRB7 (growth factor receptor bound protein 7)
- PAFAH1B3 (platelet activating factor acetylhydrolase 1b catalytic subunit 3)
- QRICH1 (glutamine rich 1)
- PBK (PDZ binding kinase)
- C8orf76 (chromosome 8 open reading frame 76)
- CDC16 (cell division cycle 16)
- NCKAP1 (NCK associated protein 1)
- ZNF345 (zinc finger protein 345)
- DAB1 (DAB adaptor protein 1)
- ATP12A (ATPase H+/K+ transporting non-gastric alpha2 subunit)
- ZNF385C (zinc finger protein 385C)
- OS9 (OS9 endoplasmic reticulum lectin)
- MED19 (mediator complex subunit 19)
- CCNJ (cyclin J)
- TCEA2 (transcription elongation factor A2)
- BRPF3 (bromodomain and PHD finger containing 3)
